# CPC006 COV644 6H-mw-a1-12-10.0

Organism: Homo sapiens
Source: Enrichr library LINCS L1000 Chem Pert
Set type: genes differentially expressed after treatment with a drug or compound
Resource: https://clue.io/

Up-regulated or higher (71):
FKBP1A ZNHIT3 ZNF783 HAVCR1 CD320 MTCL1 QKI CHRNA2 HNF4G ECPAS SH2D3A ZNF493 ATP2C1 PMPCA PRCP SLC1A4 AQP1 EPS8 LMO4 LARP1 ZNHIT2 TAFAZZIN GPRASP3 ARHGAP33 IFRD1
RARB ZNF787 PPP2R5A NTS C11orf71 PNLIPRP2 NPRL2 H2BC21 NUP214 SIGLEC8 SPICE1 ALDH3B1 NR2F6 SASH3 ZNF586 AURKA ASMT P2RY2 NUDT7 IL13RA1 MEAK7 HNF4A ZNHIT6 NPPB PTMA
DLEC1 ST3GAL6 ITGB3 CCDC59 NPR1 HYMAI KARS1 KDELR3 PHGDH NPBWR2 DUT DTNA NCKAP1 RABIF PTPRF G6PC2 MSRA ZNF79 GYG2 KDM6A WFS1

Down-regulated or lower (75):
ABCG1, ACRV1, ACTB, ADAMTS8, ADK, AGXT, AICDA, ANXA11, AP3S2, APOE, ASGR1, ATP2B1, BHMT2, C2, C6, CACNB1, CASP1, CCNB1, CCR3, CCT3, CDK1, CEBPE, CES2, CFH, COL8A1,
CREBBP, CRYZ, CTTN, CUL4A, DAP, DAXX, DHRS2, DKFZP434A062, DMD, DNAH3, DNAJC16, DSCR4, EPB41L1, ERV3-2, FAM135A, FAM163A, FASTKD1, FGF1, FOXJ3, FZD9, GABRA4, GABRR2, GP2, GRB7, HHEX,
HIP1R, ID2, IFNW1, IGFBP1, IGFBP3, ITCH, JPT2, KDR, KIF5C, LAMP5, LIPA, MAMLD1, MYG1, PPP1R17, QTMAN, RAB31, RNH1, RNPS1, RPP38, STK10, TIMCC, TMEM109, TOR1A, UBE2J1, XPNPEP3
